CPC006 NCIH2073 6H-pp-30-11.1
Homo sapiens, Enrichr library LINCS L1000 Chem Pert

Set type: genes differentially expressed after treatment with a drug or compound
Resource: https://clue.io/

Up-regulated or higher (67):
- ABI2 (abl interactor 2)
- ACSL5 (acyl-CoA synthetase long chain family member 5)
- AHNAK (AHNAK nucleoprotein)
- AKAP13 (A-kinase anchoring protein 13)
- AKT3 (AKT serine/threonine kinase 3)
- ALDH3B1 (aldehyde dehydrogenase 3 family member B1)
- ALDH9A1 (aldehyde dehydrogenase 9 family member A1)
- ALDOA (aldolase, fructose-bisphosphate A)
- ALG12 (ALG12 alpha-1,6-mannosyltransferase)
- ANXA2P2 (annexin A2 pseudogene 2)
- APBA1 (amyloid beta precursor protein binding family A member 1)
- ATF7IP (activating transcription factor 7 interacting protein)
- ATP5F1D (ATP synthase F1 subunit delta)
- ATP6V0A1 (ATPase H+ transporting V0 subunit a1)
- BHMT2 (betaine--homocysteine S-methyltransferase 2)
- BMP2K (BMP2 inducible kinase)
- CAPN10 (calpain 10)
- CARHSP1 (calcium regulated heat stable protein 1)
- CCL11 (C-C motif chemokine ligand 11)
- CCND2 (cyclin D2)
- CCT8L2 (chaperonin containing TCP1 subunit 8 like 2)
- CCZ1 (CCZ1 vacuolar protein trafficking and biogenesis associated)
- CD164 (CD164 molecule)
- CD209 (CD209 molecule)
- CD84 (CD84 molecule)
- CENPN (centromere protein N)
- CHMP1B (charged multivesicular body protein 1B)
- CIB2 (calcium and integrin binding family member 2)
- CIRBP (cold inducible RNA binding protein)
- CLBA1 (clathrin binding box of aftiphilin containing 1)
- CLEC1B (C-type lectin domain family 1 member B)
- CLEC2B (C-type lectin domain family 2 member B)
- COL4A3 (collagen type IV alpha 3 chain)
- DSP (desmoplakin)
- DYNC1LI2 (dynein cytoplasmic 1 light intermediate chain 2)
- EIF3M (eukaryotic translation initiation factor 3 subunit M)
- ELK4 (ETS transcription factor ELK4)
- EPB41L1 (erythrocyte membrane protein band 4.1 like 1)
- FBXO11 (F-box protein 11)
- FERMT2 (FERM domain containing kindlin 2)
- FLNA (filamin A)
- FLT1 (fms related receptor tyrosine kinase 1)
- FPGS (folylpolyglutamate synthase)
- GAPDH (glyceraldehyde-3-phosphate dehydrogenase)
- GDI2 (GDP dissociation inhibitor 2)
- GPATCH8 (G-patch domain containing 8)
- GPER1 (G protein-coupled estrogen receptor 1)
- GPLD1 (glycosylphosphatidylinositol specific phospholipase D1)
- H2BC21 (H2B clustered histone 21)
- HFE (homeostatic iron regulator)
- HOXA11 (homeobox A11)
- HTR5A (5-hydroxytryptamine receptor 5A)
- IDH2 (isocitrate dehydrogenase (NADP(+)) 2)
- IFT122 (intraflagellar transport 122)
- JPT2 (Jupiter microtubule associated homolog 2)
- KIAA0753 (KIAA0753)
- LIPA (lipase A, lysosomal acid type)
- MIF (macrophage migration inhibitory factor)
- MYNN (myoneurin)
- NR0B1 (nuclear receptor subfamily 0 group B member 1)
- NR0B2 (nuclear receptor subfamily 0 group B member 2)
- PIK3R3 (phosphoinositide-3-kinase regulatory subunit 3)
- RAB27A (RAB27A, member RAS oncogene family)
- RPL31 (ribosomal protein L31)
- SDHAF3 (succinate dehydrogenase complex assembly factor 3)
- TMEM177 (transmembrane protein 177)
- ZWILCH (zwilch kinetochore protein)

Down-regulated or lower (75):
- IGFBP1 (insulin like growth factor binding protein 1)
- EIF5A (eukaryotic translation initiation factor 5A)
- CASP1 (caspase 1)
- ADCK2 (aarF domain containing kinase 2)
- TNIP1 (TNFAIP3 interacting protein 1)
- NPM1 (nucleophosmin 1)
- CLEC7A (C-type lectin domain containing 7A)
- AVEN (apoptosis and caspase activation inhibitor)
- RAB11FIP2 (RAB11 family interacting protein 2)
- ASGR1 (asialoglycoprotein receptor 1)
- NPBWR2 (neuropeptides B and W receptor 2)
- BEX4 (brain expressed X-linked 4)
- ATN1 (atrophin 1)
- FAM149B1 (family with sequence similarity 149 member B1)
- CPNE6 (copine 6)
- IGFBP2 (insulin like growth factor binding protein 2)
- ZRSR2 (zinc finger CCCH-type, RNA binding motif and serine/arginine rich 2)
- CADM4 (cell adhesion molecule 4)
- IDH3G (isocitrate dehydrogenase (NAD(+)) 3 non-catalytic subunit gamma)
- REEP4 (receptor accessory protein 4)
- RARB (retinoic acid receptor beta)
- CLCNKB (chloride voltage-gated channel Kb)
- TPI1 (triosephosphate isomerase 1)
- KCNF1 (potassium voltage-gated channel modifier subfamily F member 1)
- BSPRY (B-box and SPRY domain containing)
- PNLIPRP2 (pancreatic lipase related protein 2 (gene/pseudogene))
- CDX1 (caudal type homeobox 1)
- CORO1A (coronin 1A)
- ESRRA (estrogen related receptor alpha)
- DYRK2 (dual specificity tyrosine phosphorylation regulated kinase 2)
- HTR3A (5-hydroxytryptamine receptor 3A)
- CCDC81 (coiled-coil domain containing 81)
- PMP22 (peripheral myelin protein 22)
- ZNF84 (zinc finger protein 84)
- ARHGAP25 (Rho GTPase activating protein 25)
- RPP38 (ribonuclease P/MRP subunit p38)
- ZNHIT1 (zinc finger HIT-type containing 1)
- CD7 (CD7 molecule)
- ST7 (suppression of tumorigenicity 7)
- NRG1 (neuregulin 1)
- BCR (BCR activator of RhoGEF and GTPase)
- CDX4 (caudal type homeobox 4)
- ENPP1 (ectonucleotide pyrophosphatase/phosphodiesterase 1)
- NPM3 (nucleophosmin/nucleoplasmin 3)
- ZYX (zyxin)
- CDC14B (cell division cycle 14B)
- FGA (fibrinogen alpha chain)
- CD44 (CD44 molecule (IN blood group))
- CPOX (coproporphyrinogen oxidase)
- APBB2 (amyloid beta precursor protein binding family B member 2)
- NR2F6 (nuclear receptor subfamily 2 group F member 6)
- HSPH1 (heat shock protein family H (Hsp110) member 1)
- ERAP1 (endoplasmic reticulum aminopeptidase 1)
- ZSCAN12 (zinc finger and SCAN domain containing 12)
- PMPCA (peptidase, mitochondrial processing subunit alpha)
- ZZEF1 (zinc finger ZZ-type and EF-hand domain containing 1)
- ZNF839 (zinc finger protein 839)
- MELK (maternal embryonic leucine zipper kinase)
- IL1R1 (interleukin 1 receptor type 1)
- FOXG1 (forkhead box G1)
- EPS8 (EGFR pathway substrate 8, signaling adaptor)
- ZNF93 (zinc finger protein 93)
- IDH2 (isocitrate dehydrogenase (NADP(+)) 2)
- PDIA6 (protein disulfide isomerase family A member 6)
- HUS1 (HUS1 checkpoint clamp component)
- ST3GAL6 (ST3 beta-galactoside alpha-2,3-sialyltransferase 6)
- TM2D3 (TM2 domain containing 3)
- ITGB3 (integrin subunit beta 3)
- ITGA5 (integrin subunit alpha 5)
- TAF4 (TATA-box binding protein associated factor 4)
- ZZZ3 (zinc finger ZZ-type containing 3)
- ZSCAN16 (zinc finger and SCAN domain containing 16)
- CLIP1 (CAP-Gly domain containing linker protein 1)
- IARS2 (isoleucyl-tRNA synthetase 2, mitochondrial)
- ADH5 (alcohol dehydrogenase 5 (class III), chi polypeptide)
